Organism: Homo sapiens
Source: Harmonizome dataset Carcinogenome Chemical Perturbation Carcinogenicity Signatures
Set type: small molecule perturbation
Association: gene-small molecule perturbation associations by differential expression of gene following small molecule perturbation
Measurement: gene expression by L1000 assay

Increased expression (127):
HERC6, ABCC5, ABHD4, RPL39L, UBQLN2, ANO1, HMOX1, TXNRD1, ETS1, STK10, E2F2, CDPF1, FOSL1, MAP7, HSPA1A, NANOS3, RALGDS, CCL2, BACE2, GAA, LCN2, ADGRE5, CXCL2, SCYL3, HOXA10,
EGR1, MLLT11, CD19, TAC4, MEF2C, AOC2, PARP1, DDIT4, KLHL21, IER3, P4HTM, NFKBIE, CASP2, C2CD2, PPARG, IRAG2, MOK, UBE2A, OAS2, CCDC85B, NPDC1, RFNG, INSIG1, CRTAP, SERPINE1,
PLSCR1, TIAM1, TRIB1, MYC, APOBEC3C, GNAI2, BTK, STX1A, KEAP1, VAV1, TERT, PYGM, ATP11B, CD72, ALDOC, FSTL4, MSANTD2, TCTA, TWF2, HBA1, PFKL, IL12A, DUSP5, KIT, MARCHF3,
ZNF267, DUSP2, FFAR1, NABP1, IKZF1, SH2B2, BCL2, TRPC7, RPS6KA1, OXCT1, FKBP14, TEC, CCDC81, KCTD11, BLMH, SLC25A13, NUP153, DDX10, RTP4, FDXR, LPAR2, CLIP2, JADE2, BCAS4, HOXA1,
DPF3, CYCS, MAPKBP1, JMJD1C, RCVRN, IL19, CEMIP2, SETX, AK8, FLRT1, CFAP46, PAX7, MYOZ3, HTR1F, ZNF507, MS4A1, AIM2, TRHR, SEC31B, ZBTB44, DAPP1, TECPR2, DYNC1H1, EDA2R, LDAF1,
PLCG2, IFI44L

Decreased expression (90):
- DNM1L (dynamin 1L)
- PECR (peroxisomal trans-2-enoyl-CoA reductase)
- YTHDF1 (YTH N6-methyladenosine RNA binding protein F1)
- PKIG (cAMP-dependent protein kinase inhibitor gamma)
- GNAS (GNAS complex locus)
- PSRC1 (proline and serine rich coiled-coil 1)
- CD320 (CD320 molecule)
- CBR1 (carbonyl reductase 1)
- HAT1 (histone acetyltransferase 1)
- TSEN2 (tRNA splicing endonuclease subunit 2)
- OXA1L (OXA1L mitochondrial inner membrane insertase)
- NR2F6 (nuclear receptor subfamily 2 group F member 6)
- POLE2 (DNA polymerase epsilon 2, accessory subunit)
- PCK2 (phosphoenolpyruvate carboxykinase 2, mitochondrial)
- ARID5B (AT-rich interaction domain 5B)
- TRAPPC3 (trafficking protein particle complex subunit 3)
- IDH1 (isocitrate dehydrogenase (NADP(+)) 1)
- SCAND1 (SCAN domain containing 1)
- DPH2 (diphthamide biosynthesis 2)
- TUBB6 (tubulin beta 6 class V)
- COG2 (component of oligomeric golgi complex 2)
- VAT1 (vesicle amine transport 1)
- SARS1 (seryl-tRNA synthetase 1)
- TNIP1 (TNFAIP3 interacting protein 1)
- MCOLN1 (mucolipin TRP cation channel 1)
- DDA1 (DET1 and DDB1 associated 1)
- HAX1 (HCLS1 associated protein X-1)
- DHX29 (DExH-box helicase 29)
- ITFG1 (integrin alpha FG-GAP repeat containing 1)
- FIS1 (fission, mitochondrial 1)
- ZMIZ1 (zinc finger MIZ-type containing 1)
- TLR4 (toll like receptor 4)
- TMEM109 (transmembrane protein 109)
- TOR1A (torsin family 1 member A)
- ILK (integrin linked kinase)
- TCEAL4 (transcription elongation factor A like 4)
- EDEM1 (ER degradation enhancing alpha-mannosidase like protein 1)
- EDN3 (endothelin 3)
- ZNF205 (zinc finger protein 205)
- NR1H2 (nuclear receptor subfamily 1 group H member 2)
- DHPS (deoxyhypusine synthase)
- PDZD2 (PDZ domain containing 2)
- RNF41 (ring finger protein 41)
- GABARAP (GABA type A receptor-associated protein)
- VPS28 (VPS28 subunit of ESCRT-I)
- TACO1 (translational activator of cytochrome c oxidase I)
- TLN1 (talin 1)
- PYCR1 (pyrroline-5-carboxylate reductase 1)
- WDR7 (WD repeat domain 7)
- NIPSNAP1 (nipsnap homolog 1)
- HPCA (hippocalcin)
- LOC102724560 (cystathionine beta-synthase like)
- PLEKHJ1 (pleckstrin homology domain containing J1)
- MLF2 (myeloid leukemia factor 2)
- SCN3A (sodium voltage-gated channel alpha subunit 3)
- DHRS7 (dehydrogenase/reductase 7)
- CDK11A (cyclin dependent kinase 11A)
- PSMC4 (proteasome 26S subunit, ATPase 4)
- ZNF586 (zinc finger protein 586)
- SLC35E2B (solute carrier family 35 member E2B)
- MS4A4A (membrane spanning 4-domains A4A)
- RNF5 (ring finger protein 5)
- TMEM184C (transmembrane protein 184C)
- ARPP19 (cAMP regulated phosphoprotein 19)
- SSR4 (signal sequence receptor subunit 4)
- MRPL34 (mitochondrial ribosomal protein L34)
- CDKN1B (cyclin dependent kinase inhibitor 1B)
- PFDN1 (prefoldin subunit 1)
- FABP1 (fatty acid binding protein 1)
- LIMD2 (LIM domain containing 2)
- MED21 (mediator complex subunit 21)
- BEX3 (brain expressed X-linked 3)
- MELK (maternal embryonic leucine zipper kinase)
- SKIC2 (SKI2 subunit of superkiller complex)
- INTS12 (integrator complex subunit 12)
- MARCHF2 (membrane associated ring-CH-type finger 2)
- SNX4 (sorting nexin 4)
- ALOX5AP (arachidonate 5-lipoxygenase activating protein)
- CNBP (CCHC-type zinc finger nucleic acid binding protein)
- CLPP (caseinolytic mitochondrial matrix peptidase proteolytic subunit)
- RNF130 (ring finger protein 130)
- LAGE3 (L antigen family member 3)
- NUP42 (nucleoporin 42)
- EIF2B1 (eukaryotic translation initiation factor 2B subunit alpha)
- RPRD1A (regulation of nuclear pre-mRNA domain containing 1A)
- P2RY2 (purinergic receptor P2Y2)
- ARPP21 (cAMP regulated phosphoprotein 21)
- PLD3 (phospholipase D family member 3)
- MYH10 (myosin heavy chain 10)
- ANGPTL3 (angiopoietin like 3)

Gene list: CRCGN014_HEPG2_3H:K02
2-amino-3-oxo-3h-phenoxazine-1,9-dicarboxylic acid 19.98 um perturbation at 3 h in HEPG2 (Carcinogenome)
